Differences Brown Adipocytes Ucp1-Ko GSE119873 1
Mus musculus, Enrichr library RNAseq Automatic GEO Signatures Mouse

Study: GSE119873
Set type: genes differentially expressed between conditions of a GEO RNA-seq study

Up-regulated or higher (250):
Rcbtb2, Prpf38b, Pmm2, Mmp12, Pnpla3, Tmem144, Zhx1, Cenpq, Polr1b, Cyb5rl, Gm10032, Arhgap19, Frey1, Ctcfl, GM20671, Rpl10-ps6, Cfap54, Aatk, Gm45038, Slc2a9, Dnajc15, Slc25a17, Orm1, Cip2a, Anln,
Zfp672, Flacc1, GM20721, Etv3, Gm57858, Bpifa6, Creg1, Gm6123, Hpgd, Gm826, Psme2, Lrrc39, Clock, Reep6, Plgrkt, Sema3a, Dnhd1, Gm42878, Gm29288, Irf4, Dot1l, Gbp6, Fbxo33, Zfp488, Akap8,
Perm1, Gm9115, Mrpl30, Accsl, Zkscan3, Slc22a5, Fam131c, Gm42927, AC132444.6, Myom2, Akt2-ps, Gmnn, Prr11, Gm5627, Ppm1m, Gm8502, Sox6, Gm20768, Safb, Tmem154, Timp4, Abcc10, Gabpb2, Zcchc2, Slf1,
Fam110d, Nudt12, Gm12693, Angpt1, Ttk, Lrrn4, Cntd1, Irx1, Ccne2, Cdk6, F10, Fbxl2, Gm42669, Nlrc4, Klhdc8b, Olfm2, Clca3a1, Gchfr, Blvra, Pck1, Cdc25b, GM21962, AC139131.1, Emc9, Eri2,
Dctd, Atp6v0d2, Gm42785, Bub1, Mcts2, Ablim3, Alox8, Cfap68, Mmd2, Arid3b, Dock11, Tomm5, Ncoa4, Gm12191, Slc25a42, Arl4a, Gm13690, Tigar, Golga1, Grk3, Slc25a43, Cped1, Lpar6, Slc12a2, Gm2011,
Gm37515, Dock10, Commd3, F830016B08Rik, Otoa, Timm9, Gm43540, Rbck1, Ncapd3, Neurl1b, Pank1, Gm13772, Slc6a13, Tmem267, Tmem242, Cd274, Tmem72, Gm13453, Kbtbd8, Ca5b, Gm29603, Gm12350, Tcim, Rps6ka1, Fbp2,
Stard9, Rapgef2, Nat1, Irs1, Fgd4, Gm11960, Acss1, Fmo4, Mis18bp1, 1700109H08Rik, Ces1f, Apoc3, Dnajc22, Bmp8b, A330044P14RIK, Atpsckmt, Tpmt, Prex2, Proca1, Ptpn18, Mmp27, E2f8, Cenpa, Tmem186, Srsf11,
Stra6l, Sgk3, Vil1, Ppp1r2-ps2, Adra1a, Il15ra, Slc16a10, Rita1, Safb2, Ston2, Gpnmb, Gins2, Gm3436, Haspin, C1qtnf4, H2-T22, Aspm, Erdr1x, Slc25a35, St3gal6, Ndufb4c, Trim67, Prkag3, Mdm2, Cmya5,
AC149090.1, Grip1, Cdc7, Ap3s1-ps1, Gm17132, Slirp, Ssc4d, Psma3, Adrb2, Ccdc17, Arc, Gm10273, Zranb3, Arhgap26, Parp10, Fabp3, Mpc1-ps, Gm44911, Rad51d, Chst13, Il7r, GM9864, Lyrm9, Myh14, Fmo1,
Rbm15, Gm7367, Hycc2, Dscc1, Immp1l, Ap4m1, Sec11c, Strip2, Phka2, Zfp715, AC182748.3, Rbmx, Gpr152, H2bc24, Atl2, Rgl2, Poln, Cib2, Mmaa, Nrg4, Gdf5, Gm14176, Has3, Ptch2, Pus10

Down-regulated or lower (250):
2310022B05Rik, 2900026A02Rik, Ache, Acot9, Actg2, Acvr1, Adamts1, Adamtsl3, Adamtsl4, Adcy1, Adora2b, Adra1b, Afap1l2, Ahr, Ak1, Ak5, Alas1, Aldh7a1, Ampd3, Anxa11, Arhgap20, Arhgap42, Arhgef17, Atp11a, Bcl3,
Bdnf, Bhlhe40, Bicc1, Bmp4, C1qtnf5, C7, Calhm5, Ccbe1, Ccdc71l, Cd200, Cdc50b, Cebpd, Cemip, Cend1, Cfd, Cfh, Cfi, Cic, Clu, Col4a6, Col8a1, Comp, Cpe, Cpne8, Creb3l2,
Crocc2, Csmd1, Cspg4, Cx3cl1, Cxxc5, Dcn, Ddah2, Ddit4, Ddr2, Dipk2a, Dkk3, Dpysl3, Dsel, Dtx4, Dusp5, Dzip1, Efemp2, Elmod2, Enah, Entrep3, Epha3, Ephb3, Ephb4, Errfi1, Esyt1,
Erf, Exoc6b, F11r, F3, Fads2, Fam43a, Fblim1, Fbxo2, Fgf2, Fosl1, Fosl2, Foxg1, Frzb, Fto, Galnt9, Gcnt4, Rgs16, Gdf10, Gdpd2, Gfpt2, Glipr2, Gm11953, Gm2606, Gm28042, Gm29216,
Gm2a, Gm9843, Golga7b, Gpr35, Gprc5a, Gramd2a, Grem1, Grem2, Gria4, Heg1, Hoxb9, Hspa1b, Hspb6, Ids, Ier3, Ier5l, Igf1r, Igfbp2, Igfbp4, Il13ra1, Il6st, Ism1, Itga11, Itga8, Itpk1,
Jak1, Jun, Junb, Kif1a, Klf7, Kng1, Lama5, Lamb2, Lgi2, LHFP, Lix1l, Loxl2, Ltbp3, Ltbp4, Lxn, Maob, Mark1, Mcfd2, Medag, Mmp3, Msmo1, Mt1, Mvb12b, Mvp, Mxra8,
Myd88, Myh11, Myo1d, Myom1, Nacad, Ndrg4, Neo1, Nfe2l3, Nfkb2, Nlrx1, Nsg1, Ntsr2, Nudt4, Nxph3, Oat, Osmr, Osr1, P4ha1, Pabpc4l, Pafah1b3, Pam, Pamr1, Paqr8, Pcdhga4, Pcsk5,
Pdlim1, Pdlim2, Pip4p1, Pkdcc, Plac9, Plcd1, Pnp, Podn, Prdm6, Prkg1, Pros1, Prrc1, Ptprf, Ptprg, Rab6a, Rarres1, Rasl11a, Rbms3, Rela, Rnft1, Rpl14-ps1, Rpl36a-ps3, Rspo2, Rtn4rl2, Sash1,
Scd2, Scn1b, Sdc2, Sdc4, Sec63, Sema3d, Sema6d, Serinc3, Serpina3f, Serpina3n, Serping1, Sertad1, Sfrp1, Shc2, Slc12a4, Slc16a2, Slc39a1, Slc39a6, Slc41a3, Slc44a1, Slc44a2, Socs3, Sqle, Sspn, Stard4,
Stc1, Sult5a1, Susd2, Syt13, Tafa5, Tmem59l, Tmtc1, Tnfrsf1a, Tram1l1, Trib2, Trim47, Tshz2, Tspan9, Ttll7, Ucp1, Usp22, Uxs1, Vat1l, Vdr, Vopp1, Vtn, Wfs1, Wls, Wnt4, Zfp82
